# BB-89-HE42_0.1uM

Organism: Homo sapiens
Source: Harmonizome dataset NIBR DRUG-seq U2OS MoA Box Gene Expression Profiles
Set type: drug perturbation
Association: gene-drug perturbation associations by differential expression of gene following drug perturbation
Measurement: gene expression by RNA-seq

Dose=0.1uM, 4-(6-bromo-1,3-benzodioxol-5-yl)-3a,4,5,9b-tetrahydro-3H-cyclopenta[c]quinoline, GPER antagonist targeting GPER1 (Novartis, 3136844)

Increased expression (8):
TIMP1, S100A6, LGALS1, COX8A, ECI1, KRT17, S100A9, PUSL1

Decreased expression (11):
DNM1L, DDX42, STAU2, MKKS, SOAT2, C12orf75, GOLGA4, COA5, C18orf32, NUDT6, DIS3L

Link: https://pubchem.ncbi.nlm.nih.gov/compound/3136844
